Screen: Increased/decreased drug resistance in HAP-1, Nicotinamide 12 mM
Species: Homo sapiens
Database: BioGRID ORCS
Description: The authors screened for human ubiquitin pathway genes, including 629 E3 ubiquitin ligases and 56 deubiquitinating enzymes (DUBs), whose knockout led to increased resistance to the specified drug (positive log2fc) or increased sensitivity to the drug (negative log2fc).|Biological process: Transcription/RNA processing
Cells: HAP-1 (Chronic Myelogenous Leukemia Cell Line)
Setup: Drug Exposure, 8 Days, Nicotinamide 12 mM
Phenotype: response to chemicals
Library: CRISPRn (Hundley, 2021) (CRISPRn, knockout, Cas9)
Format: Pool, positive and negative selection
Genes scored: 697
Analysis: Log2 Fold Change (L2FC)
Hit criterion: Score.1 (Log2FC) <= -0.3 AND Score.2 (p-Value) <= 0.01 OR Score.1 (Log2FC) >= 0.3 AND Score.2 (p-Value) <= 0.01
Study: Hundley FV (2021), PMID 33539788

Hits (6):
- STUB1 (STIP1 homology and U-box containing protein 1): Log2FC -0.461
- SKP2 (S-phase kinase associated protein 2): Log2FC -0.39
- HECTD1 (HECT domain E3 ubiquitin protein ligase 1): Log2FC -0.36
- MARCHF5 (membrane associated ring-CH-type finger 5): Log2FC -0.36
- FANCL (FA complementation group L): Log2FC -0.302
- FBXW11 (F-box and WD repeat domain containing 11): Log2FC 0.467
